Organism: Mus musculus
Source: Enrichr library HDSigDB Mouse 2021
Set type: gene signatures collected for Huntington's disease research
Resource: https://www.hdinhd.org/

Genes (115):
Aars2 Aatk Adamts4 Adamtsl4 Aga Ankrd40 Ap5z1 Apod Arap1 Arhgap23 Bak1 Bcam Bcas1 Bfsp2 Bin1 C4b Capg Carns1 Cd81 Cela1 Cercam Cmtm5 Cnn3 Cnp Cpt2
Csf1 Ctdsp1 Cyp20a1 Dnajb2 Dock5 Dusp10 Edem2 Efs Fdxr Gal3st1 Gcat Gfap Ghdc Gltp Gng8 Gpr37 Gpt Gsn Gstk1 Hepacam Homer3 Hopx Insc Itgb4 Lamp1
Ldlrap1 Lgmn Llgl1 Lmna Mad1l1 Mag Mid1ip1 Mog Mvp Myo1d Necap2 Neu4 Nipal4 Nkain1 Nkd1 Nmral1 Nod1 Ostf1 P3h4 Pacsin3 Paqr6 Pcolce2 Pcsk6 Pcyt2 Pdlim1
Pdlim2 Phgdh Phlda3 Phldb1 Pkmyt1 Plekhb1 Plekhg3 Plekhm2 Pllp Plod1 Rab33b Rcbtb1 Rgma Rhoc Rnh1 Rsu1 Septin4 Shisa4 Slc12a4 Slc44a1 Slc48a1 Smim1 Smtnl2 Snx33 Sorbs3
Sox10 Sp7 Srpk3 Tap2 Tcirg1 Tfeb Tkt Tmem106c Tmem125 Triobp Ttyh2 Tubb4a Vamp8 Wscd1 Zfp36

Gene set: Striatum RNA M47 Module (Bisque4) PMID26900923
Study: PMID:26900923
